Gene list: BRD-K80981391_-666_MCF7_24.0_h_10.0_um
Species: Homo sapiens
Database: Harmonizome dataset LINCS L1000 CMAP Signatures of Differentially Expressed Genes for Small Molecules
Set type: small molecule perturbation
Association: gene-small molecule associations by differential expression of gene following small molecule perturbation
Measurement: gene expression by L1000 assay

Increased expression (21):
- ALCAM (activated leukocyte cell adhesion molecule)
- ASNS (asparagine synthetase (glutamine-hydrolyzing))
- CBS (cystathionine beta-synthase)
- DDIT4 (DNA damage inducible transcript 4)
- DHRS2 (dehydrogenase/reductase 2)
- DUOX2 (dual oxidase 2)
- EIF5A (eukaryotic translation initiation factor 5A)
- ENC1 (ectodermal-neural cortex 1)
- ID4 (inhibitor of DNA binding 4)
- LY6D (lymphocyte antigen 6 family member D)
- MICALL1 (MICAL like 1)
- PCK2 (phosphoenolpyruvate carboxykinase 2, mitochondrial)
- PSAT1 (phosphoserine aminotransferase 1)
- RAB11FIP1 (RAB11 family interacting protein 1)
- SELL (selectin L)
- SLC7A11 (solute carrier family 7 member 11)
- SMAD6 (SMAD family member 6)
- SNX11 (sorting nexin 11)
- TCN1 (transcobalamin 1)
- THBD (thrombomodulin)
- VAT1 (vesicle amine transport 1)

Decreased expression (21):
1060P11.3, ADD3, ARG2, ARL4C, CD44, CP, CXCL10, CXCL11, EGFL6, FAP, GNAS, IFI27, IFI44, MAF, PEG10, PMM2, POSTN, RTN1, TMSB15A, TNFSF10, XIST
